Rna-Sequencing Retinal Pigment Epithelum GSE118167 1
Homo sapiens, Enrichr library RNAseq Automatic GEO Signatures Human

Study: GSE118167
Set type: genes differentially expressed between conditions of a GEO RNA-seq study

Up-regulated or higher (250):
ABCB9 ABL2 ABRACL ACLY ACTA2 ACTL6A ACY1 ADAM15 ADAMTS7 ADGRL2 ADRA2C AHCY ALCAM ALDH18A1 ALDH3B1 AMOTL1 ANGPTL2 ANKRD50 ANO5 ANXA1 ANXA5 AQP1 ARHGAP11A ARNT2 ARVCF
ATRNL1 BIN1 BMF BMP6 BRD3 C22orf23 CA9 CACUL1 CALD1 CALR CARNS1 CBX1 CBX6 CCND1 CCNG1 CDK4 CELSR1 CKAP2 CLGN CNN2 COL11A1 COL18A1 COL4A1 COL4A2 COL4A5
CRISPLD1 CXXC5 DAAM2 DBN1 DCP2 DNM2 DNMT3A DSEL DSTN DYNLL1 EEF1G EEF2 EHD1 EIF3D EIF3F EIF3L EIF4A1 EIF4A2 ELN EMB EMP2 ENC1 EPB41L4B EPHB2 ERF
ETS1 F2R FAM171A2 FAM53B FBN2 FKBP10 FLNC FLRT3 FNIP2 FRMD4B FZD2 GIPC1 GMPS GNAI1 GPC1 H2AC8 H2BC8 HACD1 HDAC2 HOMER2 HS6ST1 HSBP1 IER3 IFI30 IGF2BP3
IL17RD IMPDH2 INTS6 IRAK1 ITGA3 ITGA7 ITGB1 ITIH5 IVNS1ABP KDM1A KRT19 KRT8 LAMA2 LIMK2 LITAF LOXL2 LPCAT1 LRATD1 LRRC20 LRRC75A MAGED4 MAP3K9 MARCKS MARCKSL1 MAZ
MEST MFHAS1 MGAT4B MICALL1 MYL9 NANOS1 NDST3 NIBAN2 NONO NPFFR1 NRAS NSMF NTNG1 NXN OSTC P3H1 PAM PBX3 PCBP4 PCDH17 PDGFC PDIA4 PFKP PHTF2 PIK3R2
PLK2 PLS3 PPIB PPL PPP1R14B PRDX4 PRKG1 PRMT6 PRSS23 PTN PXDN RAB32 RACK1 RAP2B RBBP8 REC8 RPL11 RPL12 RPL13 RPL13A RPL14 RPL17 RPL26 RPL27 RPL27A
RPL29 RPL36 RPL36A RPL37A RPL39 RPL5 RPL7A RPL8 RPLP0 RPLP2 RPS10 RPS12 RPS15A RPS17 RPS18 RPS19 RPS2 RPS21 RPS23 RPS29 RPS2P5 RPS3 RPS4X RPS6 RPS8
RPSA S100A6 SBF1 SCRIB SEMA3A SERPINE3 SERPINH1 SH3TC2 SKP2 SLC38A1 SLC71A2 SLC75A1 SLC7A11 SMPD3 SOX4 SOX8 SPARC SPNS1 SPNS2 STK26 STMN1 SYNGR2 TAGLN TBL1X TES
THOP1 TKT TM4SF1 TMED3 TMEM117 TMEM151A TMEM255A TMEM263 TMEM88 TNFRSF10B TP53BP1 TPM1 TPM2 TPRN TRAF4 TRAF7 TRIM5 TRIQK TRO TUBB TUSC3 UCHL1 UNC13D UPK3B ZFTA

Down-regulated or lower (250):
AAK1, ABCA1, ABCA4, ABCC5, ABCC9, ACP5, ACVR1, ADAM32, ADAMTSL4, ADCY9, AFF1, ALAD, ALDH1L1, ALDH2, ALDH6A1, ANKH, ANKRD20A5P, AP000769.1, APCDD1, ARHGAP17, ARID1A, ARPC1B, ASB13, ASRGL1, ASTN2,
ATF7, ATOSA, ATP10B, ATP11A, ATP1A3, ATP1B2, BAMBI, BCO1, BICDL1, BICRAL, BMP2, BOC, CA5B, CACNA1C, CACNA1D, CD302, CDHR5, CFLAR, CHN1, CHRDL1, CHST11, CKMT2, CNGB3, CNKSR3, COL16A1,
COL4A3, CPEB3, CPT1A, CPVL, CREB3L2, CRYAB, CTSK, CXCR4, CYS1, DEPP1, DMD, DOCK5, DUSP6, ECHDC2, EFR3B, EGF, EHHADH, ELK4, EP300, EPHX1, FAM107A, FAM228B, FAM241A, FAM89A, FAXDC2,
FHIT, FLVCR2, FNBP1, FRK, FSIP2, GAS7, GLDC, GPAM, GPR157, GPX3, HIPK2, HLA-DQA1, HPCAL1, IL16, IL33, INPP5K, IQGAP2, ITGB8, ITGBL1, ITM2A, JAG1, KCNB1, KCNH5, KCNJ5, KCNQ4,
KIAA1217, KIAA1328, KIAA1614, KLF9, KMT2A, KMT2C, KMT2D, LATS1, LCP1, LGI1, LRAT, LRP1, LRP2, LRP8, LSR, LYPLAL1, MAB21L3, MAP3K5, MEAK7, MERTK, MGAT1, MGAT4A, MIPOL1, MT-ATP6, MT1E,
MT1X, MYH11, MYH14, MYRIP, NCEH1, NDRG2, NEBL, NFIA, NFIB, NFIC, NME1-NME2, NQO1, NR1D1, NR2E1, NR4A1, NTRK2, NWD1, PADI2, PCBP2, PCDHGA2, PCLO, PDE1C, PDE6G, PDE8B, PDK2,
PFKFB3, PHLDA1, PHYHIPL, PIK3CB, PITPNM2, PKNOX2, PLA1A, PLA2G5, PLEKHB1, PLEKHH1, PLEKHO2, POLR2A, PPP1R12B, PRKCB, PTCH1, PTPRN2, QSER1, RAPGEF4, RAPH1, RASSF2, RCAN2, RCBTB2, RGR, RGS9BP, RLBP1,
RNASE1, RNF180, ROBO1, ROM1, RORB, RPAP2, RPE65, S100B, SAG, SAT1, SEMA4A, SERPINE2, SHROOM1, SIX3, SLC16A12, SLC1A4, SLC22A8, SLC23A2, SLC24A5, SLC39A12, SLC39A8, SLC44A2, SLC4A5, SLC6A13, SLC7A10,
SLC7A2, SMG1P1, SMG1P3, SMOC2, SON, SOX5, SPARCL1, SPEN, SPOCK1, SPON1, SPPL2A, ST3GAL5, STRA6, SULT1B1, SYNM, SYTL3, TACC2, TDRD9, THBS4, TIMP3, TLCD4, TLNRD1, TMCC2, TMEM229B, TMEM268,
TMEM45A, TMEM63C, TMEM72, TNFRSF19, TNFSF13, TPP1, TRAF5, TRMT9B, TSC22D3, TTC7A, UBAP1L, USF3, VAV3, VILL, VWF, WFDC1, WNK2, XYLT1, ZBTB20, ZFYVE27, ZNF385A, ZNF467, ZNF536, ZNF704, ZNF875
